Amyotrophic Divergence Grade Involvement GSE161199 2
Homo sapiens, Enrichr library RNAseq Automatic GEO Signatures Human

Study: GSE161199
Set type: genes differentially expressed between conditions of a GEO RNA-seq study

Up-regulated or higher (250):
AC007325.1, ADGRD1, PLAGL2, ABI3, H2AC7, TUBA8, DYDC2, DCN, HOXB13, RPL18AP3, TCF7L2, SEZ6L, LILRB2, GPBAR1, RNASEK, DUSP23, C1RL, TPST2, FAM117A, GFAP, ADH7, PPP2R5D, AGTRAP, IRF5, TSPOAP1,
RNF5, SLC7A8, HSPB1, SH2D2A, TMEM143, TMC5, DPM2, LY9, SPATA2, NACC1, WIPF2, LINC02898, TMEM63B, TUBG2, AP000304.12, TMEM179B, HLA-DPA1, SEPTIN8, CD33, ADAM3A, SLC35E1P1, PVRIG2P, CEACAM4, GNAO1, SPINT1,
MT-ND3, CMTM1, IL2RG, CHCHD10, STXBP1, SASH3, MTCO3P11, NHEJ1, RTL8C, MTCO3P12, C11orf24, HCFC1R1, RP11-762I7.5, ADAP1, CPTP, DGKQ, TMEM265, RP11-452J6.2, NKG7, PRORY, PHF23, ADGRE5, S100A11, GYG2P1, FAM222B,
CYP4F22, GNAI2, NTNG2, AP2B1, ARRB2, DADB-127H9.10, OR7E94P, PVRIG, LILRB1, TUBA1B, IFI35, ACSF2, FTH1P16, DUSP7, SIGLEC22P, RPL41P2, MAD2L2, PPP1R10, PPP1R18, SLC25A23, CLIP3, ARF3, LPAR5, OSCAR, MPV17L2,
TBKBP1, TFEB, SIRT2, SLC43A3, RTL8A, SSH3, MOB3A, VPS9D1, SCAMP2, TRAPPC1, LGALS12, UHRF2P1, SIGLEC10, HCST, LRP10, LMTK3, BCL2L1, MFSD1P1, ATXN7L2, TUBB4A, PLXNA2, CACNB1, FAM89B, SNAPC2, PHC1,
MCTS1, NRSN2, TNFSF12, ARHGDIB, AAAS, MARK2, FCGR2C, RABL2A, MEF2B, C2CD2L, RP11-730A19.9, IDS, ARMC6, TBC1D2, MAPRE3, TMEM161A, GSE1, RFX2, PIP4K2C, SYNGR1, MT-CO3, SCN8A, RP11-793H13.10, C10orf105, FCRL6,
IMPDH1P10, KDELR1, ABCA3, AC012513.4, GNGT2, USB1, IKZF4, CCL5, CACNA2D2, LRFN3, TREX1, DAGLA, CFL1, ABHD4, IGFLR1, NCSTN, IPO13, NECTIN1, RASGEF1A, SHANK1, ZER1, ALG3, LAMA4, TMEM150B, TESK1,
RAB5B, CDR1, ASCC2, RNF167, PRAF2, PIK3R6, RPL28, NCDN, SIGLEC9, PPRC1, TTYH2, CTD-2132N18.3, RGS3, ROGDI, RP11-166B2.1, GAA, CTD-2287O16.1, CTSW, ELF4, GNLY, STS, BTG1P1, ZBTB12, CTD-2369P2.12, CST7,
AC079753.4, ACD, KIF3C, WAS, UBQLN4, COL28A1, MTATP8P1, SH2D3C, JUP, PPP1R11, GSK3A, LILRB3, NHERF1, STK40, MGST2, UBE2K, NMNAT3, ZNF827, DDX11L2, EOMES, CLSTN3, IFITM3, ZNF710, MSN, C6orf136,
PDK2, ATOH8, POLR2L, EDC3, DCLRE1B, PDE4A, RAB6A, IGLC1, E2F3, CLDND2, PYGO2, YIF1B, TNFRSF8, WASF1, POU5F1P3, ATF6B, DPP10, LIN37, MIEN1, ZNF362, NCR3, RP1-134O19.3, NPTXR, TOR2A, H3C10

Down-regulated or lower (250):
ACAP2, AKAP6, AKAP7, AKAP9, AL136097.1, ALDH2, AMD1P4, AMDHD1, ANKRD12, ANKRD9, AP000769.1, AP1AR, ARL5A, ATAD2B, ATP5MC2P3, ATP6V1A, ATP9B, ATR, BIRC3, BROX, BRWD1, BTBD1, C11orf58, C15orf40, C6orf132,
CAB39, CASP6, CCDC14, CCDC47, CCDC50, CCDC91, CCPG1, CCSAP, CCT6A3P, CD46, CDV3, CEP57, CFAP68, CFL1P1, CGGBP1, CHAC2, CHAF1B, CLINT1, CLIP1, CMPK1, CORIN, COX19, CRELD2, CSTF2T, CTC-451P13.1,
CTD-2554C21.2, CTH, CTSV, CYSLTR1, DDX46, DDX5, DDX52, DENND2C, DHX40, DNAJC7, DSTYK, EIF2AK3, EIF2B3, EIF3A, EIF5, EIF6, ERCC5, ERCC6L2, ETFDH, FAAP24, FAM153A, FASTKD2, FRG1BP, FSD2, FSIP2,
GFPT1, GGNBP2, GHR, GLRX, GRAMD4P3, GREM1, GTF2IP4, GTF3C6, GUF1, HARS2, HAUS2, HIF1A, HNRNPA1, HNRNPA3, HNRNPDL, HNRNPM, HOGA1, HYCC1, ICA1L, IFT22, IFT74, IGHVII-30-43, INTS10, ITGB1, KANSL1L,
KCMF1, KLHL11, LARP4, LOC102724594, LUC7L3, LYRM7, LYZ, LZTFL1, MAP3K7, MBD4, MBIP, MCM9, MCUB, MDM4, MED10, MIMS1, MPHOSPH8, MSMO1, MTRES1, MTREX, N4BP2, NAA15, NAA25, NAE1, NAP1L4,
NAP1L4P1, NASP, NDUFB3, NDUFB6, NDUFS1, NIM1K, NOS2P3, NPHP3, NSMCE4A, NUDCD2, NUGGC, NUP43, OGFRL1, OTUD3, PBDC1, PCMT1, PDHB, PGAP1, PHF11, PIGN, PLK4, PMS2, PSMA6, PTH2R, RAB4A,
RAD17, RAP1B, RAPGEF6, RASA2, RBM17, RBM34, RBM44, RCN2, RESF1, RFK, RIOK2, RNF115, ROCK1, RP11-231P20.2, RP11-391L3.5, RP11-762H8.2, RP11-835E18.4, RP3-382I10.7, RP5-1021I20.4, RPAIN, RPL32P3, RPS27L, RPS6KA3, RRAGC, RSRC1,
SCFD1, SERPINH1, SETDB2, SF3A3, SFPQ, SHCBP1, SHLD2, SLC18B1, SLC25A30, SLC35D2, SLC9B1, SMARCA5, SMCHD1, SMIM11B, SNF8, SNRPD1, SNRPF, SPCS3, SREK1, STEEP1, STK17B, STT3B, SUB1, TAF4B, TCF23,
TCF7L1, TDG, TGS1, THAP5, THAP6, THUMPD2, TMEM123, TMEM167A, TMEM242, TRAPPC2, TRIM52, TRPC1, TUBD1, TYRO3, UBR3, UCHL3, UQCRHL, USP25, USP45, USP8, WDPCP, WDR31, WDR35, WDR43, WIPI1,
ZBTB26, ZDHHC2, ZFP91-CNTF, ZMYM2, ZNF100, ZNF148, ZNF23, ZNF256, ZNF292, ZNF321P, ZNF367, ZNF493, ZNF557, ZNF586, ZNF587, ZNF587B, ZNF613, ZNF615, ZNF638, ZNF682, ZNF724, ZNF726, ZNF765, ZNF772, ZNF891
